Organism: Homo sapiens
Source: Enrichr library Sciplex Drug Perturbation Signatures 2025
Set type: genes differentially expressed after treatment with a drug or compound
Resource: https://jaspar.elixir.no/

Up-regulated or higher (500):
GAD1 ANAPC16 PDE4A USP48 ABCA8 KMT2C USO1 SNRPA TGFBR3 GLUL TTF2 HNRNPM KDM4C ERO1B GALNT2 MRPS35 SMC6 FBXO46 REV1 PTPN12 MRRF RPS29 UBC RAP1B ORAI2
TRIM66 ZNF160 SNTB2 ATP2B1 WT1 AKAP9 QRICH1 RPL37A FLOT1 MGRN1 H4C8 ABL1 MAGOHB PAN3 BCOR PARD3 PA2G4 SCML2 COG5 MLLT10 PRKCA RFX2 SQSTM1 LMTK2 MBOAT2
DIAPH3 CTDSPL POLK AKIRIN1 NAV1 ST7L XPO1 FBXW11 TMC6 MRI1 SDE2 CDK6 MICAL3 SEPTIN6 IGF2BP1 HM13 ZSWIM6 LDAH TK1 MAD1L1 HERC4 DECR1 RBFOX2 PCNT LIMS1
GOLGA3 SF3B1 WARS2 KIF1B ARID1A DNAJC1 ZCCHC7 MELK RNFT2 CDC16 HSPA4 DSTYK MINDY2 PCGF5 SLC38A9 ZNF169 SMYD2 RPL32 METAP2 YAF2 EXPH5 RPRD1A ACSS2 NSUN2 ZFYVE28
TMED3 SAP130 RPUSD3 GLG1 BLTP2 SFTPA2 MSH3 SRPK1 ARFGEF2 CDK5RAP2 SPRED2 CFLAR KDM1B COPB2 LIN9 FDFT1 BLTP1 ZNF3 TNIK SUPT3H HP1BP3 GNGT1 SORBS1 STON2 TCF7L2
ATP2B4 CREB5 SMG7 ZNF106 MYH10 NIBAN2 TBC1D15 PLEC BUB1 PRRC2B HS2ST1 GABRG3 SIL1 RPLP2 RIPOR3 RNF4 KANSL1 NSUN4 PDPR UBE2Q2 SLC25A21 GPC5 TAMM41 PDSS2 SCD
CLINT1 NUCKS1 CLCN6 EPAS1 ATP2A3 SZT2 ZBTB38 MORC3 H3-3B TCF20 RPL23 SMAD3 P2RX1 VPS13B EEA1 EPB41 WDR82 CENPE LMBR1 ADAM10 SDCCAG8 UBA52 DCBLD2 ERC1 OGT
ZNF791 OXSR1 KCNQ5 TPM3 ZNF652 TSLIG1 TMEM165 SRMS TOX4 CTNNB1 KIF2A HOOK3 ENSA TRMU TMEM135 MAP3K5 SLIRP ETNK1 ZMYM4 RANBP2 ACBD3 NUMB CPSF6 UIMC1 KRT8
MYO9B CEP350 ZNF274 CCDC14 STRBP EIF3K RIOK3 RAB11FIP3 ACACA HDAC5 RBBP6 NCEH1 EIF2S3 ATG5 RPS3 MFSD12 EIF2AK3 PRPF8 KHDC4 PLEKHA5 RPS6KC1 CLYBL GOLGA2 FOXP1 ATXN3
ATP11B SORT1 NMU HNRNPA2B1 NIPBL ARHGAP24 FRYL SORCS1 SERPINE1 KLHDC10 USP22 ELAVL1 PRDX5 STK38 PKM INSIG1 IKBIP POLR3A CYB5R4 RPN2 AGAP1 PHKB IGF2BP2 TTC3 CAPZB
MYO1D STAT3 HUWE1 ABCC4 MPV17 FLNB HMGCS1 BAZ1B CPQ IMMP2L PTPRS RABGAP1 GOLM2 LYPLA1 BTBD9 UBE2H RPS8 MCFD2 TLN1 NACC2 CCT7 ACO2 RPLP1 DMXL2 CREB1
ECT2 ELP4 CUL5 ELOVL6 CEP128 TSEN2 FARS2 BCKDHB ELL PIK3CA NANS KIAA1328 BACH2 NCOA6 AURKA RNF38 MGME1 BCAS3 ARL5A PUS1 UPF2 COX8A KDM5C CDKAL1 AOPEP
CBR4 VRK3 WDR37 WDFY2 AFF1 SUCO UQCC1 PCM1 CAPN2 MTA3 TUBB4B SLC20A2 RCOR1 UNC13D RAD21 ST3GAL5 XPO7 ST3GAL3 PKN2 RPRD2 ATAD2 FAM13A HNRNPD NSD1 LMAN1
SMIM44 FBXL13 RTCB PDCD11 XKR3 SEC31A HSF1 PRKDC GUSB STAT2 DNAJC2 PLCL1 GAPDH DNMBP FBXO11 IQGAP2 KATNAL1 SET SYCP2L ZNF445 ZNRF1 PPTC7 GATA2 ZBTB20 ARID4B
MAP4 NFATC3 AHCTF1 RUNX1 NEK7 RSF1 NUCB1 GSTO1 NEBL MTF2 PGPEP1 USP24 DMD HLCS CCNYL1 CNTNAP2 MGA ZMYM2 NFIA TNKS TRIM44 ANKLE2 STIM1 TMEM41A HSPD1
BIRC6 TFRC PPP2R5C BRD10 EIF4G1 TNFRSF8 CNNM2 CARD11 ABHD2 EMP3 ST6GAL1 RNF24 AGFG1 DDX6 ANKRD17 RAB3GAP2 SH2B3 MTBP ERLEC1 PIGU PUM1 DCAF6 FURIN STK17B FHIT
PPARD TENM1 KIF11 DOK7 TAC4 WWP2 MYLIP NOL4L CST3 MBTD1 MAP3K7 LIN28B GOLGA4 EVI5 PDE3B FXR1 TAPT1 DNM2 SLC4A2 CAPRIN1 DHDDS USP25 TTC27 GRB2 UBAP1
KIF4A CBFA2T2 KCTD11 PTPN7 SLC27A2 MYCBP2 DLG5 TGFB1 PIGN IL17RA URB1 ZNF714 CCT4 OAZ1 RNF19A RRP1B MED13 WDR76 ATG10 HSPG2 MCM5 ZNF207 SHLD2 RBMX TNPO1
NEMP1 AGO1 CRPPA GOLIM4 DNAH8 PCDH9 HSPA9 CHST11 SPIRE1 ASPM SLC25A40 H1-10 YIF1B SMARCC2 SPATS2L NCOA1 CBFA2T3 RPN1 RPL37 PHIP BCL2L1 DYNC1LI2 KRT19 SHMT1 GALNT12
SREBF2 LRCH3 LARP4B DYNC2I1 SF3B2 PTGES2 NPHP4 EXOC6 AKAP1 PDCD6IP VGF ALKBH1 NOL10 SUMF1 KPNA6 SCARB1 CMC4 ARHGAP6 PDIA4 RAB2A LAPTM5 CTTN MAML2 CIAO2A TUBD1

Down-regulated or lower (498):
AAGAB ABCA7 ABCB9 ABCC5 ABL2 ABO ACBD6 ACTR2 ADAMTS3 ADAMTSL4 ADAR ADCY7 ADGRB3 ADGRV1 ADIPOR2 ADPGK AGPS AHCYL2 AHNAK AKAP11 ALDH1A2 ANAPC5 ANK1 ANKIB1 ANKRD27
ANKRD28 ANP32A ANTXR2 AP2S1 ARF1 ARFGEF1 ARHGAP17 ARHGAP21 ARIH2 ARL15 ARTN ATP13A3 ATP1B3 ATP2A2 ATRX ATXN2 ATXN2L AVL9 AZIN1 B2M BAZ1A BFAR BLVRB BPTF BRIP1
BRWD1 BSG BTBD1 BZW2 CALN1 CANT1 CANX CAPZA1 CASK CASP8AP2 CBL CCDC12 CCDC57 CCDC91 CCNL2 CD2AP CDC42SE2 CDR2 CDYL CEP295 CERS6 CERT1 CFAP161 CHCHD6 CHD1
CHD4 CHD9 CHML CLASP1 CLASP2 CLTC CMBL CNOT10 CNOT4 COMMD1 COMT COP1 CPEB4 CPED1 CR1L CRADD CRBN CRLF3 CSNK2A2 CTBP2 CTSC DAND5 DCAF7 DCP1A DDI2
DDOST DDX10 DDX17 DDX46 DDX56 DFFA DGCR2 DHX15 DHX9 DIAPH1 DIP2B DIS3L2 DMTF1 DNAH14 DNAJC5 DNAJC6 DOCK11 DTL DYNC1H1 EEF1A1 EEF2 EIF1 EIF2S1 EIF3H EIF4B
EMC3 ENOSF1 ENTPD5 EP300 ERP44 ESYT1 ETF1 ETV1 EYA3 EZH2 FAF1 FAM13B FAM168A FAM178B FAM222B FANCL FASTKD1 FBXO42 FKBP5 FLNA FLNC FNBP4 FOXK2 FOXO3 G3BP1
GAB2 GALNTL6 GART GATAD2A GCLM GFM1 GFPT1 GINM1 GIPC1 GMPS GNAQ GPATCH4 GSE1 H2AZ2 HACD3 HAUS6 HBA1 HBA2 HBE1 HBG1 HBG2 HBS1L HBZ HDLBP HERC1
HMGXB3 HNRNPC HOMER1 IGF1R IMMP1L INO80 IPO4 IPO7 IPO9 IQGAP1 ITFG1 JADE1 JAK1 JAK2 JARID2 JUP KATNA1 KATNBL1 KDELR2 KHDRBS1 KHSRP KMT5B KNL1 KPNA4 KPNB1
KRT18 KTN1 LAPTM4B LARS1 LBR LCLAT1 LDHA LDHB LMNB1 LONP2 LRBA LRRFIP2 LSM14A LTBP1 LUC7L MACF1 MACO1 MAN1A1 MAN1A2 MAP3K14 MAP3K20 MAP3K4 MAP4K5 MAPK1 MARK3
MATR3 MBD5 MBNL1 MDK MDN1 MEIOB MEIS2 MIB1 MMS22L MROH1 MRPL13 MRPS18B MRTO4 MSI2 MSL2 MTFR1 MTHFD1L MYO19 MYSM1 MYT1 MZT2B NAA25 NAP1L1 NAPG NASP
NCAM2 NCKAP1 NCOR2 NDUFS4 NEDD4 NF1 NFYC NIBAN1 NOP58 NPAT NPLOC4 NPM1 NPRL3 NR2F2 NR3C1 NR6A1 NT5C3A NUDC NUP214 NUP93 NVL OPA3 ORC5 OSBPL8 OSBPL9
OTUD7B P3H1 PABPC1 PACSIN2 PCED1B PCMT1 PCSK7 PDS5A PDSS1 PDXDC1 PDZD8 PHF21A PI4KA PIK3CB PITPNA PKP4 PNO1 POLA1 POLR1A POLR3E POU2F1 PPA1 PPARGC1B PPIB PPP1R9B
PPP2R5A PPP4R1 PRELID2 PRIM1 PRKAR2B PRKCB PRKCSH PRKD3 PRPF38B PSMA1 PSMD11 PTK2 PUM2 PUS7 PWWP2A QKI R3HDM1 RAD18 RAD9A RBBP4 RBM14-RBM4 RBM15 RBM33 RBPJ RC3H1
RCC1 RERE RFC2 RFWD3 RFX3 RHAG RHEB RHOH RNF111 RNF149 RNF217 RNGTT RORA RPL18 RPL19 RPL28 RPL29 RPL30 RPL35 RPL7 RPL8 RPLP0 RPS16 RPS17 RPS21
RPS6KA5 RPS7 RREB1 RSBN1L RSL1D1 RSRC1 RTN3 RTN4 RUFY2 SAFB2 SARAF SATB2 SCAF4 SCAI SCG3 SCMH1 SCN9A SEC61A1 SEL1L3 SEMA3A SENP6 SETD2 SFXN1 SHPRH SIK2
SIPA1L1 SKA2 SLC16A1 SLC19A1 SLC25A25 SLC35E1 SLC3A2 SLC6A6 SLC7A11 SLC7A6 SMARCA4 SMARCC1 SON SOS1 SOS2 SPIDR SPPL3 ST8SIA6 STAU1 STIL STIM2 STIP1 STMN1 STRN3 STXBP4
TAF1 TAF2 TAF3 TANK TAOK1 TAOK3 TASOR2 TBC1D8 TCF3 TEC TENT2 TET1 TEX15 TFCP2 TFR2 TIAM2 TIMP1 TJP1 TLE5 TMEM117 TMEM131L TMEM181 TMEM209 TMEM63B TMEM87A
TNFRSF10A TNFRSF1B TNPO2 TNRC18 TNRC6A TOR1AIP1 TPR TPST2 TPX2 TRAK1 TRAPPC10 TRIP11 TRPM7 TSC22D2 TUBA1B TUBGCP5 TUFM TUSC3 TXNL1 TYW1 TYW1B UBA6 UBE2D2 UBE2I UBE2N
UBE2R2 UBE4B UBR5 UCHL5 UHRF2 UQCRH USP15 USP3 USP32 USP6NL USP8 UTRN UVRAG VEZT VOPP1 VPS13D VPS29 VPS72 VRK1 VTI1A VWDE WAC WDR12 WDR33 WDR70
WWC2 XPO5 XPR1 XRCC2 YARS1 YES1 YTHDC2 YWHAB ZBTB44 ZEB2 ZFAND3 ZFAND6 ZFPM1 ZFPM2 ZFR ZNF146 ZNF280B ZNF280D ZNF292 ZNF394 ZNF496 ZNF83 ZYG11B

Set: K562 EED226 100NM 24H
